Organism: Homo sapiens
Source: Harmonizome dataset LINCS L1000 CMAP Chemical Perturbation Consensus Signatures
Set type: small molecule perturbation
Association: gene-small molecule associations by differential expression of gene following small molecule perturbation
Measurement: gene expression by L1000 assay

Increased expression (229):
MAGI2, LYRM1, BDNF, TRADD, DRAM1, NLGN1, GALC, FAT1, ZBTB24, SLC24A1, PDSS2, RANBP17, VPS9D1, POGLUT1, SLC22A6, PBX1, SNUPN, ADAT1, STAG1, DET1, FHIT, AMD1, CLCN5, ARHGAP21, WWC1,
CRACDL, POLE2, BMP2K, MOCOS, PKDREJ, VAMP4, BABAM2, CDKL1, PRPSAP2, QTGAL, LINC01565, PNMT, BAG5, IKBKE, ATP8B4, COQ7, LMAN1L, PDZK1IP1, NRIP2, DTNA, PPIE, NDNF, NPHS1, KRT15, GRIA3,
MRPS11, H2BC3, ESR2, CFAP46, APEX2, NR2F1, ICE2, ANAPC13, HDDC2, SNAPC5, KATNBL1, FAM204A, ARNT2, CREBL2, GSAP, ZFP2, RBL1, NPHS2, MTG1, AKR7A2, TEAD1, GEMIN8, TM4SF1, PRPS2, PCLO,
ZNF639, CXCL5, PLPP2, LIFR, SFI1, SELPLG, CDADC1, NME6, IQCH, SDR39U1, CASC3, EIF4E, CTSC, APRT, MRPS14, HSD17B11, MAP3K20, POLD3, NUP43, AKAP10, H1-0, C1QA, RPL23AP7, RPL23AP32, SYNM,
MICAL1, TRAPPC11, NOVA1, KRTAP1-3, NXT2, RBM28, SLC35D2, GBA1LP, NRXN1, IL1B, LRCH3, SFN, BCAS1, ABCA3, WWOX, FAM174B, ZIC4, ANOS1, THAP10, SLC12A3, WDR25, PTGER1, OGFOD3, SEMA5A, SMURF2,
NUDT6, CRIP1, METTL9, HEXA-AS1, FGF2, ESRRG, LAMC3, CARD9, KRT33B, SLC13A1, PARG, LDLRAD4, SNRPN, PPCDC, NPTX1, SPATA6, PPARGC1A, CCDC82, CD63, PIGL, MAGOHB, KCNJ3, METTL1, WNT8B, TRPC1,
EIF2D, TTC19, GGT1, MEAK7, CXCL2, URB1, PYROXD1, CLCN4, SLC12A1, STAB1, FAM114A1, NFATC1, LYZL6, MCM6, C1S, H1-5, SSR2, INTS14, PDGFD, GGTLC1, SLITRK5, PLEKHA5, PPP1R9A, QTMAN, BDKRB1,
FOXF1, VAMP8, GPN1, HDAC4, CACNA1D, HAUS4, USP32, SNCAIP, WSCD1, HS3ST3B1, MAGEF1, KRABD4, KRT8, KXD1, CDC7, SBSPON, CCSER2, COA3, CBY1, CPB1, CENPM, KARS1, ECI1, HEMK1, KIF16B,
DNAJB14, SUB1, H2AZ1, TTI1, CREB3L2, IKBKB, IGF2BP1, GLRB, KIAA1614, ELF5, C1QB, TMED3, RFPL2, KRT19, TUBGCP5, TOX, SLC5A12, ASB9, TAS2R9, PIK3IP1, ARHGAP12, MYO1F, TRMT1L, CCNB2, ZWINT,
MYO9A, UMOD, SPATA31F2P, MAP2K7

Decreased expression (212):
ZNF395, COPS8, ZC3H13, SNED1, ZBTB18, SLC35D1, PLPPR2, SAMD9, NCOA3, MYO1D, HSP90B2P, TEAD3, ATP2A2, CYP2C9, CYP2D7, TUBA1C, SLC6A15, ABCB4, ART1, RMND5A, PBRM1, KDM2A, MAB21L2, CAB39, ZFTRAF1,
SERPINA10, FH, CTSD, THEMIS2, BAK1, PRKACA, PROSER1, AGXT, MTDH, NDUFV2, PLXNA3, CUL3, CALHM2, HSP90AB1, IGFBP2, ELK1, PSMD5, HNRNPUL2, SSBP3, GYS2, GNL2, AHCTF1, FEZ1, C8B, RDH16,
ITGB5, FOXO1, ARL4D, TACR3, ALAS1, ZC3H3, SPARC, SLC35C1, SDS, IRF4, CBL, FHL1, ACSL3, ZNF324, OSBP, SOX4, ATF7IP2, A1CF, COL10A1, RAB2A, AAAS, CDK9, UBE2S, F7, VSNL1,
DISC1, RAB11FIP1, PJA2, ELOC, LZTS1, KLK11, RPL7A, TUBB2A, RIDA, CAPN10, ITGB3, CD70, MAT1A, CDC37, COMP, OAS2, ABCD3, AGL, ZFAND3, PDE4DIP, IVNS1ABP, HAL, SF3B4, BLTP2, YWHAZ,
F5, CLPTM1, CYP2C18, GLI3, CEACAM1, ESD, YKT6, STK25, ROCK1, GRK2, C8A, TRIM25, ACTN2, NT5E, RAB5C, CAMK2G, COL8A1, TSEN34, RPL19, CCNL2, DERL1, STAT2, FAU, AOC1, RPS10,
BAZ2A, TMEM259, GIGYF2, MBD2, HMGCR, PCDHA6, CES1, SLC9D1, IGF2R, PTPN14, CRLF1, SYMPK, GMEB1, THRAP3, TRPM4, TCP1, NFYA, ATP5IF1, STK17B, PBX3, PITPNM1, PRG4, CERT1, MPC2, IL3,
YBX1, SLC38A4, TOR1B, GORASP2, PRRG3, MAP2K1, UCHL3, NR1I2, HDAC1, PEX2, OSTF1, TDO2, HSPB7, SUPT6H, GRHL2, DAG1, COLEC11, SERPINE1, MYL2, UBR5, CKAP5, DYSF, ATP6V1H, MAPK14, TMBIM1,
MICA, MARK2, GRAP, TNNI3, PON1, ASF1B, KMT5A, CDK5RAP2, PRKCB, AKT2, BMX, AFG2B, BAAT, ZFHX3, PPP6C, BDH1, DEFB1, BICD2, APH1A, F2, RPS26, TOB1, NAPA, CSNK2B, MYL11,
CASP7, PRPF40A, GABPB1, TCL1A, VCP, RCC1, CTRL, PRRC2A, CEP85, TAF12, TRAF4, PROC

Gene list: BRD-K46120925
